Organism: Homo sapiens
Source: Enrichr library LINCS L1000 Chem Pert
Set type: genes differentially expressed after treatment with a drug or compound
Resource: https://clue.io/

Up-regulated or higher (28):
- ADAR (adenosine deaminase RNA specific)
- ALDH3B1 (aldehyde dehydrogenase 3 family member B1)
- AQP1 (aquaporin 1 (Colton blood group))
- ARHGEF18 (Rho/Rac guanine nucleotide exchange factor 18)
- ARRB2 (arrestin beta 2)
- BCL6 (BCL6 transcription repressor)
- CACNA1I (calcium voltage-gated channel subunit alpha1 I)
- CDK10 (cyclin dependent kinase 10)
- CDKN2D (cyclin dependent kinase inhibitor 2D)
- CWC25 (CWC25 spliceosome associated protein)
- DBP (D-box binding PAR bZIP transcription factor)
- DGCR6L (DiGeorge syndrome critical region gene 6 like)
- DLEC1 (DLEC1 cilia and flagella associated protein)
- ECEL1 (endothelin converting enzyme like 1)
- GAPDH (glyceraldehyde-3-phosphate dehydrogenase)
- IMPDH1 (inosine monophosphate dehydrogenase 1)
- IPO9 (importin 9)
- KAT8 (lysine acetyltransferase 8)
- KLK13 (kallikrein related peptidase 13)
- MAP2K2 (mitogen-activated protein kinase kinase 2)
- MEIS3P1 (Meis homeobox 3 pseudogene 1)
- MTCL1 (microtubule crosslinking factor 1)
- MTMR7 (myotubularin related protein 7)
- NBR1 (NBR1 autophagy cargo receptor)
- NCR3 (natural cytotoxicity triggering receptor 3)
- SOX11 (SRY-box transcription factor 11)
- TEAD3 (TEA domain transcription factor 3)
- XBP1 (X-box binding protein 1)

Down-regulated or lower (22):
AK2, APEH, ARHGAP26, COPB2, FOXG1, GATA3, HNRNPH2, IDUA, JAK3, KCND3, LYRM1, METTL4, NOC2L, NPM1, NR3C1, NR3C2, QTGAL, RPAP1, SPAG7, TANK, ZNF862, ZNF91

Gene list: CPC002 VCAP 6H-sp 600125-10.0
